Set: Markers Of Oculomotor Nuclear Complex In Mesencephalon PMID22996553
Species: Homo sapiens
Database: Enrichr library HDSigDB Human 2021
Study: PMID:22996553
Set type: gene signatures collected for Huntington's disease research
Resource: https://www.hdinhd.org/

Genes (49):
- MCAM (melanoma cell adhesion molecule)
- CARTPT (CART prepropeptide)
- STAC (SH3 and cysteine rich domain)
- CYP24A1 (cytochrome P450 family 24 subfamily A member 1)
- PRPH (peripherin)
- P2RY10 (P2Y receptor family member 10)
- PALM3 (paralemmin 3)
- SLC5A7 (solute carrier family 5 member 7)
- NCOA7 (nuclear receptor coactivator 7)
- ACLY (ATP citrate lyase)
- SEMA5B (semaphorin 5B)
- PDGFD (platelet derived growth factor D)
- RXRG (retinoid X receptor gamma)
- LRRC38 (leucine rich repeat containing 38)
- CABP7 (calcium binding protein 7)
- TMEM200B (transmembrane protein 200B)
- TTK (TTK protein kinase)
- VAT1L (vesicle amine transport 1 like)
- ECEL1 (endothelin converting enzyme like 1)
- ONECUT3 (one cut homeobox 3)
- TMOD1 (tropomodulin 1)
- SLC18A3 (solute carrier family 18 member A3)
- PMFBP1 (polyamine modulated factor 1 binding protein 1)
- AMDHD1 (amidohydrolase domain containing 1)
- CDHR1 (cadherin related family member 1)
- CALCA (calcitonin related polypeptide alpha)
- SYT2 (synaptotagmin 2)
- GAL (galanin and GMAP prepropeptide)
- BDKRB1 (bradykinin receptor B1)
- TMEM207 (transmembrane protein 207)
- LRRC52 (leucine rich repeat containing 52)
- VN1R4 (vomeronasal 1 receptor 4)
- LAG3 (lymphocyte activating 3)
- ZNF697 (zinc finger protein 697)
- UTS2 (urotensin 2)
- SUSD2 (sushi domain containing 2)
- SLIT3 (slit guidance ligand 3)
- P2RX6 (purinergic receptor P2X 6)
- BDKRB2 (bradykinin receptor B2)
- SIAH1 (siah E3 ubiquitin protein ligase 1)
- UTS2B (urotensin 2B)
- FAT2 (FAT atypical cadherin 2)
- SLC7A14 (solute carrier family 7 member 14)
- TTC22 (tetratricopeptide repeat domain 22)
- RHOBTB2 (Rho related BTB domain containing 2)
- HTR3A (5-hydroxytryptamine receptor 3A)
- ZNF541 (zinc finger protein 541)
- ONECUT2 (one cut homeobox 2)
- PHOX2B (paired like homeobox 2B)
